Organism: Homo sapiens
Source: Enrichr library LINCS L1000 Chem Pert
Set type: genes differentially expressed after treatment with a drug or compound
Resource: https://clue.io/

Up-regulated or higher (88):
ABCE1, ACKR4, ACTL7A, ADAMTS8, ADCK2, AGRN, ALDOA, ANGPTL2, ANKRA2, APEH, ARL2BP, ART3, ASAP3, ATAD2, ATP5PF, ATP6V0A1, ATXN10, AVP, BEX4, BTF3P11, CBFA2T2, CD24, CD68, CD69, CD8B,
CLEC1B, COL18A1, CTNNA1, CXXC1, CYP1A2, DCTN5, DDB2, DDX27, DENND5B, DLEC1, DNASE1L3, DUSP1, GADD45A, GATA3, GFAP, GINS3, GNA14, GNAI2, GNAQ, GRK6, HADHA, HERC6, HSPH1, HUNK, HUS1,
IGFBP1, IGHM, ISOC1, ITSN1, KCNN4, KIF15, KIF18B, LAMA3, LHFPL6, LHX1, LOC220594, MAP3K4, MELK, NOS3, NR4A3, NRF1, NUP188, OR1D2, P2RY2, PLPBP, PLS1, PNLIPRP2, PREPL, PROS1, PRY,
PTPRO, RETREG2, REX1BD, RFC5, RSU1, SLC22A17, ST3GAL6, TAF7L, TCF21, TERF2IP, TSR3, USP22, ZNF862

Down-regulated or lower (122):
AASDHPPT, ABI2, ACSL5, ADAM28, ADAMTS9, ADH5, ADM, AKAP13, AKTIP, ALDH3B1, AMACR, AP1M2, APOBR, ARHGAP25, ARHGAP44, ARID4B, ARIH2, ASB4, ASGR1, ATP2C1, B3GALT1, BHLHE40, BOP1, BRF2, C1QBP,
CALY, CAMK2B, CAPNS1, CAPZA2, CASP3, CCL5, CD63, CDC25B, CDK5RAP3, CGGBP1, CHPF2, CNTFR, COLGALT2, CREB3L1, CROCC, CROCCP3, CRTC3, CRY2, CSPG5, CXCR4, CYB5B, CYP2A7P1, DBP, DCAF8, DDX31,
DDX3X, DMAC2L, DNAH9, DNAI2, DUSP3, DUX1, EHD2, EHMT1, EID1, EIF5, ELF5, ENTREP3, ERAP1, EYA2, FASTKD2, FDFT1, FEM1B, FOXI1, FTSJ1, FUBP1, GABBR2, GABRR2, GJD2, GNPDA1, GPR137,
GRIK1, H4C4, HILPDA, HLA-DMA, HNRNPA3P1, HNRNPD, HRC, IGFALS, IL4R, JMJD6, KBTBD2, KCNK15, KLHDC8A, LINC01565, LYRM1, MAPKAPK2, METRN, MISP, MMP2, MNAT1, NOC2L, NR1H2, NUP214, NUS1P3, P3H2,
PAN2, PGM5, PGRMC1, PPFIBP2, PPIA, PPP1R13B, RAB11FIP2, RAC2, RECK, REEP4, RPAP1, RUVBL1, SCRN1, SH3BP5, SHB, TMEM255A, TMEM258, VCAN, WASF3, XBP1, XK, ZC2HC1C

Set: CPC006 OV7 6H-vorinostat-10.0
